CLK3
Homo sapiens, Harmonizome dataset CM4AI KOLF21J CRISPRi Gene Perturbation Atlas

CDC-like kinase 3. This gene encodes a protein belonging to the serine/threonine type protein kinase family. This protein is a nuclear dual-specificity kinase that regulates the intranuclear distribution of the serine/arginine-rich (SR) family of splicing factors. Two transcript variants encoding different isoforms have been found for this gene. Related pseudogenes are located on chromosomes 1 and 9. [provided by RefSeq, Jul 2008] (NCBI Entrez Gene Database, 1198)

Set type: gene perturbation
Association: gene-gene perturbation associations by differential expression of gene A following perturbation of gene B
Measurement: gene expression by RNA-seq

Increased expression (259):
MAGEA6, GUCY2F, NLRP10, FSCN2, MS4A18, LRRC10B, CELA1, RLN3, NEUROG2, DLL4, GNRHR, CYP26A1, ADGB, ANKRD34A, UGT1A8, ZNF662, SSTR1, VSTM2L, PROB1, PAX2, CEP295NL, SSTR5, DIRAS3, MFAP4, REN,
PRDM16, RASSF6, GPRC5A, MMP12, PADI1, CYP3A43, TMEM156, PTPN7, MSLN, SYTL4, MAPK8IP2, TRPM5, ITPKA, TMEM215, IL32, MYL3, GAD2, TPRX1, SMCO2, TMEM221, MEIG1, FXYD3, CLEC2A, PASD1, NEUROD1,
FOXG1, GCM1, OR9H1, TLE7, SELE, GBP6, UNC93A, FOXN4, PAPOLB, BDKRB1, FOXC1, FCMR, GPR37L1, VSIG8, MYOCOS, G6PC1, SPMIP11, OR56B2, EPCIP, EXOC1L, TNS1-AS1, C17orf113, CFAP97D2, MDFIC2, DNAAF6,
ELOA2, JAML, GATA4, NPIPB8, SYCP1, SYCP2, ACR, CFHR3, HRH3, FAM90A26, CEMP1, PARP3, FAM167A, PRICKLE4, PGAM4, SLC22A16, FOXD1, ZAR1L, SAA1, TACR2, S100B, S100P, GLP2R, SH3TC1, TLR8,
IL5, DSG1, PRB4, TRIM15, BRDT, F2RL3, GPRC6A, SPATA3, ARG1, APOC2, ALDH3B1, COX6A2, ANKFN1, LCN1, ANKRD55, CFAP47, EDN3, LMX1B, AMIGO1, ADAM18, BTNL2, C11orf91, DPRX, CYSLTR1, SERPINA5,
IL11, ZNF750, SEL1L2, GDPD3, PLAC1, SLC36A3, AKR7A3, HSD11B1, OTOP2, SLC4A1, BEAN1, PTPN20, KISS1, PPP1R14C, CYP26B1, KCNA2, PLA1A, CTSF, CSF1R, CHRNA6, GPR62, TBPL2, POU3F2, MBOAT4, PRSS55,
ABCA10, NBPF8, PRRX1, PLA2G4D, PRR15L, TBC1D26, GOLGA8H, PSORS1C2, RPA4, ADGRF5, FNDC1, SEZ6L, TRIML1, ROM1, EREG, RERGL, PPARG, APOBEC2, DDIT4L, ZNF653, PTPN14, GBA3, KCTD11, SCARF1, MMP3,
C17orf100, GTF2H2C, MEOX2, EVI2B, REM2, ATG9B, CDC5L, JPH1, EXOSC3, FRMPD2, PCDHGA1, MCCC1, TAF6L, DLGAP5, SLCO6A1, TRAPPC11, SYNGR2, CD109, ORC1, COG6, ARHGEF18, SNX4, NCKAP5L, IZUMO2, EEIG2,
MCRS1, ACVR2B, CCPG1, SCNN1G, DCST1, MYZAP, UTP14A, PTGR1, SLC25A39, TMEM243, H2BC11, SLC6A6, FOXP1, EFHB, FBXO24, HSPA1A, STK3, CYB561, ADGRL3, OMG, PLK4, TBC1D31, PDSS1, TMEM179B, COL28A1,
SLC30A6, GTPBP1, MKLN1, PCLO, PIK3CD, TRA2A, DOCK5, CEBPB, WBP4, CHP1, INPP5F, NDUFS3, BLTP1, ALX3, EEA1, CCDC144A, CSNK1G1, H3C8, ADNP, TIGAR, TULP4, TOP6BL, CBY1, GLYATL2, SHROOM2,
GALNT17, CCDC126, NBR1, ZBTB20, MECR, ATG10, ME1, COQ4, PRUNE2

Decreased expression (122):
- LIPT2-AS1 (LIPT2 antisense RNA 1)
- PAX5 (paired box 5)
- GDF3 (growth differentiation factor 3)
- CXCL1 (C-X-C motif chemokine ligand 1)
- HCST (hematopoietic cell signal transducer)
- ADAT3 (adenosine deaminase tRNA specific 3)
- ADH6 (alcohol dehydrogenase 6 (class V))
- KLLN (killin, p53 regulated DNA replication inhibitor)
- NRGN (neurogranin)
- CACNG3 (calcium voltage-gated channel auxiliary subunit gamma 3)
- ASCL5 (achaete-scute family bHLH transcription factor 5)
- GPRC5D (G protein-coupled receptor class C group 5 member D)
- AMDHD1 (amidohydrolase domain containing 1)
- KCNH1 (potassium voltage-gated channel subfamily H member 1)
- LRRC56 (leucine rich repeat containing 56)
- AADACL3 (arylacetamide deacetylase like 3)
- TINCR (TINCR ubiquitin domain containing)
- SPACA9 (sperm acrosome associated 9)
- OTOF (otoferlin)
- PRDM6 (PR/SET domain 6)
- BLNK (B cell linker)
- CFAP45 (cilia and flagella associated protein 45)
- GOLGA6L4 (golgin A6 family like 4)
- TNFRSF1B (TNF receptor superfamily member 1B)
- CATSPERT (catsper channel auxiliary subunit tau)
- KLHL33 (kelch like family member 33)
- SOX7 (SRY-box transcription factor 7)
- GRHL3 (grainyhead like transcription factor 3)
- SCN2B (sodium voltage-gated channel beta subunit 2)
- ZFP57 (ZFP57 zinc finger protein)
- CACNA2D4 (calcium voltage-gated channel auxiliary subunit alpha2delta 4)
- OCM (oncomodulin)
- SLC22A2 (solute carrier family 22 member 2)
- FCRLB (Fc receptor like B)
- ACOX2 (acyl-CoA oxidase 2)
- TP63 (tumor protein p63)
- SMPD1 (sphingomyelin phosphodiesterase 1)
- HHIPL1 (HHIP like 1)
- FBXL22 (F-box and leucine rich repeat protein 22)
- CRHR2 (corticotropin releasing hormone receptor 2)
- KLK6 (kallikrein related peptidase 6)
- BHLHA15 (basic helix-loop-helix family member a15)
- CD8B (CD8 subunit beta)
- G0S2 (G0/G1 switch 2)
- LIN37 (lin-37 DREAM MuvB core complex component)
- PNCK (pregnancy up-regulated nonubiquitous CaM kinase)
- WDR53 (WD repeat domain 53)
- SMC4 (structural maintenance of chromosomes 4)
- ZNF236 (zinc finger protein 236)
- BICRA (BRD4 interacting chromatin remodeling complex associated protein)
- RDH12 (retinol dehydrogenase 12)
- MAPT (microtubule associated protein tau)
- APOL2 (apolipoprotein L2)
- CXCL17 (C-X-C motif chemokine ligand 17)
- PTBP1 (polypyrimidine tract binding protein 1)
- EID2 (EP300 interacting inhibitor of differentiation 2)
- GPR171 (G protein-coupled receptor 171)
- NOL3 (nucleolar protein 3)
- IGSF6 (immunoglobulin superfamily member 6)
- GPRC5B (G protein-coupled receptor class C group 5 member B)
- MFAP1 (microfibril associated protein 1)
- SDAD1 (SDA1 domain containing 1)
- SLC35F5 (solute carrier family 35 member F5)
- EHD4 (EH domain containing 4)
- CNOT3 (CCR4-NOT transcription complex subunit 3)
- SNX5 (sorting nexin 5)
- CXXC5 (CXXC finger protein 5)
- PCBP4 (poly(rC) binding protein 4)
- NUDT22 (nudix hydrolase 22)
- NOP10 (NOP10 ribonucleoprotein)
- TUBGCP6 (tubulin gamma complex component 6)
- PLEKHB2 (pleckstrin homology domain containing B2)
- TERF1 (telomeric repeat binding factor 1)
- ADCK5 (aarF domain containing kinase 5)
- ZNF723 (zinc finger protein 723)
- LRWD1 (leucine rich repeats and WD repeat domain containing 1)
- SEC61G (SEC61 translocon subunit gamma)
- ZSCAN20 (zinc finger and SCAN domain containing 20)
- SPARCL1 (SPARC like 1)
- RRP12 (ribosomal RNA processing 12 homolog)
- USP35 (ubiquitin specific peptidase 35)
- TMC1 (transmembrane channel like 1)
- SLITRK3 (SLIT and NTRK like family member 3)
- CCDC110 (coiled-coil domain containing 110)
- ZNF563 (zinc finger protein 563)
- C19orf85 (chromosome 19 open reading frame 85)
- METTL23 (methyltransferase 23, arginine)
- SLC22A17 (solute carrier family 22 member 17)
- RBM34 (RNA binding motif protein 34)
- ZCCHC9 (zinc finger CCHC-type containing 9)
- CMKLR2 (chemerin chemokine-like receptor 2)
- DACH2 (dachshund family transcription factor 2)
- DRG1 (developmentally regulated GTP binding protein 1)
- MCAT (malonyl-CoA-acyl carrier protein transacylase)
- HFE (homeostatic iron regulator)
- CLEC4C (C-type lectin domain family 4 member C)
- ZNF100 (zinc finger protein 100)
- DYNLT1 (dynein light chain Tctex-type 1)
- CHRNA4 (cholinergic receptor nicotinic alpha 4 subunit)
- RCAN3 (regulator of calcineurin 3)
- TMEM39B (transmembrane protein 39B)
- RAB5C (RAB5C, member RAS oncogene family)
- ATP5MK (ATP synthase membrane subunit k)
- CAB39 (calcium binding protein 39)
- MORF4L2 (mortality factor 4 like 2)
- MUC3A (mucin 3A, cell surface associated)
- MIGA1 (mitoguardin 1)
- ANKRD29 (ankyrin repeat domain 29)
- ARHGAP11B (Rho GTPase activating protein 11B)
- NUDT12 (nudix hydrolase 12)
- ZSCAN21 (zinc finger and SCAN domain containing 21)
- LARP1B (La ribonucleoprotein 1B)
- SOX3 (SRY-box transcription factor 3)
- EIF4H (eukaryotic translation initiation factor 4H)
- CCNT1 (cyclin T1)
- POMGNT2 (protein O-linked mannose N-acetylglucosaminyltransferase 2 (beta 1,4-))
- MSMO1 (methylsterol monooxygenase 1)
- ERP29 (endoplasmic reticulum protein 29)
- MYOM1 (myomesin 1)
- EPN2 (epsin 2)
- TPCN1 (two pore segment channel 1)
- PSMC3IP (PSMC3 interacting protein)
